# Vitamin K4_SHP-77

Organism: Homo sapiens
Source: Harmonizome dataset Tahoe Therapeutics Tahoe 100M Perturbation Atlas
Set type: drug perturbation
Association: gene-drug perturbation associations by differential expression of gene following drug perturbation
Measurement: gene expression by RNA-seq

Vitamin K4 perturbation in SHP-77 cell line (Tahoe Therapeutics)

Increased expression (100):
- NALF1 (NALCN channel auxiliary factor 1)
- SNTG1 (syntrophin gamma 1)
- PELI2 (pellino E3 ubiquitin protein ligase family member 2)
- CACNA1D (calcium voltage-gated channel subunit alpha1 D)
- GPC6 (glypican 6)
- TRIO (trio Rho guanine nucleotide exchange factor)
- RPTOR (regulatory associated protein of MTOR complex 1)
- NRG1 (neuregulin 1)
- CNKSR3 (CNKSR family member 3)
- REV3L (REV3 like, DNA directed polymerase zeta catalytic subunit)
- KCNB2 (potassium voltage-gated channel subfamily B member 2)
- SIK3 (SIK family kinase 3)
- SMYD3 (SET and MYND domain containing 3)
- EFNA5 (ephrin A5)
- HDAC9 (histone deacetylase 9)
- PSME4 (proteasome activator subunit 4)
- STXBP5 (syntaxin binding protein 5)
- AGMO (alkylglycerol monooxygenase)
- RIT2 (Ras like without CAAX 2)
- CHD7 (chromodomain helicase DNA binding protein 7)
- SPOCK1 (SPARC (osteonectin), cwcv and kazal like domains proteoglycan 1)
- COA1 (cytochrome c oxidase assembly factor 1)
- ST18 (ST18 C2H2C-type zinc finger transcription factor)
- PCBP3 (poly(rC) binding protein 3)
- PTPRN2 (protein tyrosine phosphatase receptor type N2)
- GON4L (gon-4 like)
- GMDS (GDP-mannose 4,6-dehydratase)
- TSPYL2 (TSPY like 2)
- AOPEP (aminopeptidase O (putative))
- JAZF1 (JAZF zinc finger 1)
- GPC5 (glypican 5)
- CACNA1A (calcium voltage-gated channel subunit alpha1 A)
- EYA2 (EYA transcriptional coactivator and phosphatase 2)
- DNAH5 (dynein axonemal heavy chain 5)
- BIRC6 (baculoviral IAP repeat containing 6)
- DENND5B (DENN domain containing 5B)
- ZFHX3 (zinc finger homeobox 3)
- GPATCH2L (G-patch domain containing 2 like)
- PCDH9 (protocadherin 9)
- AHRR (aryl hydrocarbon receptor repressor)
- MNAT1 (MNAT1 component of CDK activating kinase)
- MGA (MAX dimerization protein MGA)
- TMSB4X (thymosin beta 4 X-linked)
- F2RL3 (F2R like thrombin or trypsin receptor 3)
- ZFC3H1 (zinc finger C3H1-type containing)
- MACF1 (microtubule actin crosslinking factor 1)
- MCTP1 (multiple C2 and transmembrane domain containing 1)
- SIPA1L2 (signal induced proliferation associated 1 like 2)
- NR3C1 (nuclear receptor subfamily 3 group C member 1)
- NR6A1 (nuclear receptor subfamily 6 group A member 1)
- GAREM1 (GRB2 associated regulator of MAPK1 subtype 1)
- JAM3 (junctional adhesion molecule 3)
- RIMS2 (regulating synaptic membrane exocytosis 2)
- BTBD3 (BTB domain containing 3)
- TBL1XR1 (TBL1X/Y related 1)
- BCL2 (BCL2 apoptosis regulator)
- IGFBP5 (insulin like growth factor binding protein 5)
- PALLD (palladin, cytoskeletal associated protein)
- EIF3A (eukaryotic translation initiation factor 3 subunit A)
- TASP1 (taspase 1)
- FAF1 (Fas associated factor 1)
- RORA (RAR related orphan receptor A)
- DISC1 (DISC1 scaffold protein)
- TBC1D15 (TBC1 domain family member 15)
- ABCA13 (ATP binding cassette subfamily A member 13)
- RPL4 (ribosomal protein L4)
- DIP2C (DIP2 acetate--CoA ligase C (putative))
- HIPK2 (homeodomain interacting protein kinase 2)
- NF1 (neurofibromin 1)
- DOCK5 (dedicator of cytokinesis 5)
- TM9SF3 (transmembrane 9 superfamily member 3)
- TRAPPC10 (trafficking protein particle complex subunit 10)
- ZNF644 (zinc finger protein 644)
- MEF2A (myocyte enhancer factor 2A)
- CACNA2D1 (calcium voltage-gated channel auxiliary subunit alpha2delta 1)
- CELF4 (CUGBP Elav-like family member 4)
- HMBOX1 (homeobox containing 1)
- EIF4G3 (eukaryotic translation initiation factor 4 gamma 3)
- CDK13 (cyclin dependent kinase 13)
- ZEB1 (zinc finger E-box binding homeobox 1)
- ARHGAP9 (Rho GTPase activating protein 9)
- RNF169 (ring finger protein 169)
- RSRC2 (arginine and serine rich coiled-coil 2)
- RALGAPA2 (Ral GTPase activating protein catalytic subunit alpha 2)
- TPP2 (tripeptidyl peptidase 2)
- SPPL3 (signal peptide peptidase like 3)
- POLR2A (RNA polymerase II subunit A)
- KCND2 (potassium voltage-gated channel subfamily D member 2)
- ANKRD17 (ankyrin repeat domain 17)
- ZSWIM5 (zinc finger SWIM-type containing 5)
- SRSF4 (serine and arginine rich splicing factor 4)
- YY1AP1 (YY1 associated protein 1)
- NBEA (neurobeachin)
- DACH1 (dachshund family transcription factor 1)
- RNGTT (RNA guanylyltransferase and 5'-phosphatase)
- MMP26 (matrix metallopeptidase 26)
- CRK (CRK proto-oncogene, adaptor protein)
- MARCHF6 (membrane associated ring-CH-type finger 6)
- TENT5A (terminal nucleotidyltransferase 5A)
- GPR75-ASB3 (GPR75-ASB3 readthrough)

Decreased expression (100):
- HSP90AA1 (heat shock protein 90 alpha family class A member 1)
- VGF (VGF nerve growth factor inducible)
- PDE10A (phosphodiesterase 10A)
- PTMA (prothymosin alpha)
- GAPDH (glyceraldehyde-3-phosphate dehydrogenase)
- ENO1 (enolase 1)
- TENM1 (teneurin transmembrane protein 1)
- MT2A (metallothionein 2A)
- CALCA (calcitonin related polypeptide alpha)
- FTL (ferritin light chain)
- PCSK1 (proprotein convertase subtilisin/kexin type 1)
- SLC7A2 (solute carrier family 7 member 2)
- HSP90AB1 (heat shock protein 90 alpha family class B member 1)
- SNAP25 (synaptosome associated protein 25)
- PDE4D (phosphodiesterase 4D)
- LOC112694756 (uncharaterized LOC112694756)
- TMSB10 (thymosin beta 10)
- PABPC1 (poly(A) binding protein cytoplasmic 1)
- RPS3 (ribosomal protein S3)
- TOP2A (DNA topoisomerase II alpha)
- RPS8 (ribosomal protein S8)
- CPE (carboxypeptidase E)
- PKM (pyruvate kinase M1/2)
- PGK1 (phosphoglycerate kinase 1)
- RPS6 (ribosomal protein S6)
- NUCKS1 (nuclear casein kinase and cyclin dependent kinase substrate 1)
- STC1 (stanniocalcin 1)
- NAMPT (nicotinamide phosphoribosyltransferase)
- HSPD1 (heat shock protein family D (Hsp60) member 1)
- S100A9 (S100 calcium binding protein A9)
- RPS21 (ribosomal protein S21)
- NDRG1 (N-myc downstream regulated 1)
- EIF4A1 (eukaryotic translation initiation factor 4A1)
- RPL8 (ribosomal protein L8)
- RPLP1 (ribosomal protein lateral stalk subunit P1)
- EIF2AK2 (eukaryotic translation initiation factor 2 alpha kinase 2)
- MCL1 (MCL1 apoptosis regulator, BCL2 family member)
- ERO1A (endoplasmic reticulum oxidoreductase 1 alpha)
- PLOD2 (procollagen-lysine,2-oxoglutarate 5-dioxygenase 2)
- ZNF292 (zinc finger protein 292)
- PEG10 (paternally expressed 10)
- RNF19A (ring finger protein 19A, RBR E3 ubiquitin protein ligase)
- EEF2 (eukaryotic translation elongation factor 2)
- CENPF (centromere protein F)
- RNF213 (ring finger protein 213)
- B2M (beta-2-microglobulin)
- RPL19 (ribosomal protein L19)
- HSP90B1 (heat shock protein 90 beta family member 1)
- POTEF (POTE ankyrin domain family member F)
- ELL2 (elongation factor for RNA polymerase II 2)
- KTN1 (kinectin 1)
- RPL35 (ribosomal protein L35)
- RPL11 (ribosomal protein L11)
- RPS19 (ribosomal protein S19)
- MT1X (metallothionein 1X)
- RPL23 (ribosomal protein L23)
- RPS16 (ribosomal protein S16)
- PRKDC (protein kinase, DNA-activated, catalytic subunit)
- IRS2 (insulin receptor substrate 2)
- CNTNAP2 (contactin associated protein 2)
- RTN4 (reticulon 4)
- STAT1 (signal transducer and activator of transcription 1)
- RPL37A (ribosomal protein L37a)
- SIK2 (salt inducible kinase 2)
- NCKAP5 (NCK associated protein 5)
- WDR45B (WD repeat domain 45B)
- RPL12 (ribosomal protein L12)
- PSMA7 (proteasome 20S subunit alpha 7)
- RPL31 (ribosomal protein L31)
- TUBB4B (tubulin beta 4B class IVb)
- EGR1 (early growth response 1)
- GBE1 (1,4-alpha-glucan branching enzyme 1)
- RPL7A (ribosomal protein L7a)
- SEPTIN7 (septin 7)
- FGF14 (fibroblast growth factor 14)
- DSTN (destrin, actin depolymerizing factor)
- PDIA3 (protein disulfide isomerase family A member 3)
- HNRNPU (heterogeneous nuclear ribonucleoprotein U)
- UBB (ubiquitin B)
- BNIP3L (BCL2 interacting protein 3 like)
- HSPA5 (heat shock protein family A (Hsp70) member 5)
- FOS (Fos proto-oncogene, AP-1 transcription factor subunit)
- UQCRB (ubiquinol-cytochrome c reductase binding protein)
- RACK1 (receptor for activated C kinase 1)
- RPS5 (ribosomal protein S5)
- RPL37 (ribosomal protein L37)
- RPL32 (ribosomal protein L32)
- KPNB1 (karyopherin subunit beta 1)
- SGIP1 (SH3GL interacting endocytic adaptor 1)
- ATP5F1B (ATP synthase F1 subunit beta)
- ATP5F1E (ATP synthase F1 subunit epsilon)
- PITPNM2 (phosphatidylinositol transfer protein membrane associated 2)
- SINHCAF (SIN3-HDAC complex associated factor)
- BHLHE40 (basic helix-loop-helix family member e40)
- COX4I1 (cytochrome c oxidase subunit 4I1)
- ARHGAP26 (Rho GTPase activating protein 26)
- RPLP0 (ribosomal protein lateral stalk subunit P0)
- NIPSNAP2 (nipsnap homolog 2)
- HNRNPA2B1 (heterogeneous nuclear ribonucleoprotein A2/B1)
- LDHA (lactate dehydrogenase A)
